TBL1X
Homo sapiens, CM4AI KOLF21J CRISPRi Gene Perturbation Atlas, Harmonizome

Up-regulated genes (221):
GSG1L, CLEC20A, GPR52, SGCG, TMEM238L, OR2A1, TMEM100, DMRTC1, FAM209A, ILDR2, WNT4, GLIPR1L2, SCGB3A1, SMCO1, CXCL11, AMPD3, MUSK, TYMP, KY, PLA2G1B, SLC7A9, TPRX1, LRRN4, DHRS9, CEACAM20,
PCDHGA11, THEMIS, CBY2, CYYR1, PHIP, HMGCLL1, C9, TRIM5, ATP13A1, CRYBA4, PCDHGB4, ALX1, F2, DEFB109B, SHOC2, ACKR1, ELMOD2, AKNAD1, COMMD9, GPR37L1, ASB2, PSMC6, LILRB2, OVOL3, TRPM8,
NADK2, ZNF567, USP3, ADAM18, FKBP1C, CFP, PSMA8, MYH13, CCDC190, SYNDIG1L, MYL10, ZNF441, TENT4A, NR2F2, CTXN3, MTHFD2, SPINK1, COG2, NPFF, KCNK7, SH2D7, CHAD, DMBT1, ZNF804B, ACTR3,
IRGM, SNAI2, RAPGEF1, CSTA, HRH4, FBF1, OR6B1, ZNF18, CELA2A, GSC2, TARS2, SRD5A2, RSAD2, PAX7, PTPRQ, GATA2, FAM216B, SCNN1B, VWA3A, FGL2, SLC13A2, CYP17A1, LRRC3, POLQ, DLG3,
PPP2R3B, FMO2, STAP1, CCDC70, UTP25, MSC, ACADSB, CARD18, SPI1, TEX12, LRRN4CL, PRDM16, DSG1, ZC2HC1B, GJC2, RNASE9, CDH10, CA5A, OR2AJ1, SMIM22, PLEK2, SYCE1, DLK2, TMEM191C, NOD2,
CYP4B1, ARG1, DNAH1, ANGPTL6, EQTN, ZBTB42, SLC22A10, OR51M1, BOLA2, TRERF1, WAS, SQOR, MED8, CMKLR1, MMP19, SRGAP3, MESP1, CIMIP4, PTGS1, MYBPHL, IZUMO4, LRRC66, TSPO, TM4SF1, CTSO,
TRIM38, TIMM8A, IL2RB, PBX2, C8orf89, KCNH3, FOLR2, GLTP, GMCL2, TH, EFCC1, MTHFD2L, CD3D, FAM81B, ZACN, PCDHGB5, FPR1, PLA2G2A, LCN12, SGCA, PSCA, H2BK1, CNGA4, CYP2E1, CRYBB3,
EIF2S3B, CABP7, DBNL, LMX1B, OVGP1, EDAR, TFF3, LY6L, MAGEB17, HRCT1, NLRP13, CAPZA1, OPN5, CFAP126, IQGAP3, GRB2, PRC1, CLEC18B, MUC16, MLC1, IFNL1, POU3F3, DNAH10, LRRC75A, CHRND,
ZNF525, TBXA2R, CALML5, KLK6, SCRT2, MIDEAS, CFAP157, LDLRAD2, BAP1, MYO7A, GABRA6, EBI3, ADGB, SLC22A9, ADGRG3, OR6J1, SHOX2, SOHLH1, RAD1, LY6K, PAM16
